Set: JAK2 knockdown 96h HEPG2
Species: Homo sapiens
Database: Enrichr library L1000 Kinase and GPCR Perturbations
Set type: genes differentially expressed after knockdown, knockout, mutation or overexpression of the named gene
Resource: https://clue.io/

Up-regulated or higher (300):
BTNL3, CHRNE, OR10H2, MYT1L, RNASEH1, MC3R, RUNX2, LDLR, CCKAR, PDGFB, ECE2, ID2B, BMP8A, MYF5, SYDE1, KRT33B, ETV3, APOL5, MOGS, CRYBB3, BOK, GBX1, ULK4, BRSK2, DXO,
FOXO4, TARS2, SLCO1A2, CYLC2, SLC49A3, NPHP4, LCAT, GPR25, JAK3, SNAPC2, DYRK1B, DUX1, DRICH1, ABI3BP, ADRB3, CTAGE11P, TBX4, ZZEF1, LILRB5, ADAM30, TPSD1, BRF1, PRDM11, IGSF9B, CDH15,
HS3ST3B1, POGZ, MYCT1, LLPH, LAMA1, C19orf73, TTC38, VPS53, IL17A, KLF17P1, OR11A1, PDCD1, CCDC40, ZNF221, SLC45A2, SDK2, MAU2, TRIM62, OR7C1, NUDC, LOC647070, SPPL2B, SARDH, PIWIL2, GRIK5,
RGS6, DNAJC4, SLC25A14, FLJ20712, GPR31, ETV7, PIK3R2, KIFC3, EEF1A1, PAX3, DRD4, PAX7, NYX, ZNF362, KCNQ4, HACL2, VWA7, RPL3, ZBP1, THRA, AP5Z1, ERICH1, WRNIP1, H2AC15, KLHL28,
MYOD1, NALF2, EHMT2, GHR, KRT19P2, SOX21, MYOG, REPS1, RPS2P45, ALPI, PHKG2, TBKBP1, WSCD2, IKZF1, CRTC1, FAM182B, ANKMY1, PLXNB3, TLE6, MTMR10, S1PR2, OCLM, RIPPLY3, MEF2D, ATP4B,
CFAP74, GRK1, SLC22A13, ZER1, HMGCR, LINC03124, PAX5, S1PR5, SLC13A2, ZBTB22, IGFALS, KEAP1, P2RX2, SCN11A, POFUT2, ZNF500, DKFZP434A062, TACR1, TRAF2, F2RL3, PTGS2, PIK3R4, ETFB, PRKN, H3C12,
LOC730227, IL21, DAB1, ISG20L2, ATP4A, POM121L9P, JPH2, PRSS53, GPR162, ATP8B3, ACBD4, NUDT7, GPR173, FABP2, HIF3A, SEC14L4, PRX, RPS4X, SLC9A3, TCL6, KCNC1, DENND2D, KRT37, SETD1A, DTX3,
TTLL5, CACNA1I, OR7E24, TCP10L3, FAM20B, SIGLEC6, NAA80, OR2J2, SYNGR4, QPCTL, GPR135, ADRA1A, SLC2A4, XCR1, MTRF1L, RAPSN, ARVCF, CCDC102B, RBM12B-AS1, SLC14A2, TEX41, KAT8, ST3GAL5, CROCCP3, MUS81,
USP2, ZNF446, ATXN2L, TP53I11, ELL, NPFF, GP6, RRN3P1, MYO3A, LINC00474, KLHL4, TBR1, BEGAIN, SLC25A42, KLHL35, C6orf15, CLEC4M, SNTG2, NEUROD2, BRD7P3, NAGLU, BMP3, DNASE1L2, CEMP1, TIAM1,
PITX3, OTOF, DHX58, SYT12, LOC100506571, GPER1, TACR2, CLTA, RASGRP2, OCEL1, SACK1E, SIGLEC8, SLC1A6, PIGV, NT5M, DDX31, CPLX2, CNR1, SPAM1, STAG3L1, DOC2A, WSCD1, HMX1, DDR1-DT, CRYBA2,
BCL2, OR7E19P, MAGEC3, GNAT1, GGA1, DCAF4, FAM182A, CFAP410, PSG1, EFNB1, GJC2, CHST8, GCGR, ZNF646, MLL4, INF2, LOC145678, TRBC2, ZNF614, ZNF205-AS1, LZTS1, CCT8L2, KCNJ5, CCDC9, PDC,
ADAMTSL2, N4BP2L2-IT2, GP5, EDA, KRT85, ATG4B, HOXB8, LTB4R2, DHRS12, AVP, LINC00260, PDE1C, HDGFL3, MYH15, GTPBP1, EFNA2, RPA4, CCDC82, MAP2K5, KCNC2, ADAM20, MRM1, PDE6A, GSTCD, CHRNA4

Down-regulated or lower (300):
ABCF2 ACSL6 ADAM18 ADAMTS20 ADCY10 AFG2B AGFG2 AKAP5 ALOX12 ALPP ANAPC10 ANKS1B ANXA7 APAF1 ARFGEF2 ARHGAP11A ARK2N ASCC2 ATXN7L1 AVL9 BAIAP2L2 BCAP29 BFSP2 BICDL1 BLOC1S1
BRD8 BTN2A3P BTRC BUB1 C11orf58 CACNG5 CARD14 CBX2 CCL24 CD68 CDC25A CDH8 CDKAL1 CDKL1 CDX4 CEBPB CENPC CHRNB4 CLPB CMPK1 CNGB3 CNOT4 CNTFR CNTN5 COG2
COX4I1 CPT1A CRNN CRYBG2 CTNNA1 CYP2U1 CYP7B1 DDX28 DEF6 DENND4A DGKE DIDO1 DLEU2 DLX6 DMC1 DNM1 DNM1L DOCK5 DPF1 DSCC1 EDC3 EFCAB11 EIF1 EIF5A2 ELF2
ELK4 EMILIN2 EMSY ENDOU EXO5 EXOC5 EXOG FAF1 FAM13C FAM204A FAM76A FAN1 FBXO22 FBXO40 FKBP15 FSHR FUT6 GCFC2 GDNF GINS3 GPR27 GSN-AS1 GUCA1B GUCY1B2 H3-4
H6PD HAUS6 HIF1AN HMGXB3 HOXB3 HOXD13 HRH1 HUS1 IFNA21 IFNA6 IGHG1 IL12RB1 INPP5J IPPK IREB2 KANSL3 KCNA10 KCNK13 KDM4D KIAA0232 KIF18A KIF25 KIF25-AS1 KLF8 KLK13
KMT5A KRT3 KRT8P12 LARP4 LDAH LINC01963 LINS1 LMTK2 LOC100507630 LOC440792 LRRC42 LSM5 MAFK MAGEC1 MAGOHB MAPK1 MAPK8IP1 MCM3AP MCPH1 MEAF6 METTL18 MKLN1 MLX MRC2 MRPL48
MRPS18C MTHFR MTNAP1 MYL7 MYLK3 NACA2 NCBP1 NDUFA2 NDUFAF4 NDUFAF5 NEU3 NKX6-1 NME1 NOL10 NOX3 NPEPPS NR2C2 NRF1 NSUN7 NUP160 OPA1 OSGIN1 OSGIN2 OXA1L PAPOLA
PART1 PAX9 PCYT1A PDE12 PDPR PEX12 PEX13 PFDN4 PFDN6 PIBF1 PIGK PIGN PKD2L2 PKP3 PLK4 POP1 POT1 POU3F3 PPFIA1 PPP2R1B PPP3CB PRCP PRIM2 PRKAA2 PRKAG2
PRKDC PRODH2 PRSS22 PUS7L PYGO1 QSER1 RAB28 RAB40AL RAB7A RABEP1 RAD51B RBBP9 RBL1 RBM19 RFC1 RFXAP RGS14 RHEB RIF1 RNLS RPAP3 RPL13P5 RPL19 RPL27 RPL31
RPL6 RPS14 RPS17 RPS3A RPS6 RSU1 RTEL1 RXRB SAMD4B SAP30 SDHB SENP7 SH2D4A SH3TC2 SKA1 SLC5A2 SNAP23 SNW1 SP2 SPACA1 SPECC1L SSTR1 SSTR5 ST7 STRN
SUCLA2 SUV39H2 SYK SYPL1 TAF1A TAF4 TAS2R4 TEX13B TGDS THPO THRAP3 TLR6 TMCO1 TMEM106C TMEM109 TMLHE TMPRSS11D TNR TOP3A TPRKB TPSG1 TRAPPC2L TRIM29 TRMT13 TRPC7
TTC39A TXN UBE3A UBE3C VGLL4 WDHD1 WDR76 XKR8 XYLB YOD1 YY2 ZBTB14 ZBTB7C ZC3H14 ZCCHC4 ZFP69B ZFYVE9 ZMYM6 ZNF639 ZNF675 ZNF696 ZNF710 ZNF79 ZNHIT3 ZW10
